# CRCGN012_HEPG2_24H:G21

Organism: Homo sapiens
Source: Harmonizome dataset Carcinogenome Chemical Perturbation Carcinogenicity Signatures
Set type: small molecule perturbation
Association: gene-small molecule perturbation associations by differential expression of gene following small molecule perturbation
Measurement: gene expression by L1000 assay

endosulfan 10.0 um perturbation at 24 h in HEPG2 (Carcinogenome)

Increased expression (20):
INPP4B C2CD2 CCL2 AMDHD2 CSK MYLK ST3GAL5 CXCL2 P4HTM SNAP25 RPL39L GSTZ1 STAP2 HOXA10 TLR4 PRKCH PMM2 TIAM1 RFNG CHMP6

Decreased expression (20):
CCNB2, ABL1, NT5DC2, SLC7A5, OXA1L, CASP7, TLE1, HMGCS1, TCTN1, GNAS, YTHDF1, MAPK13, CCDC86, CNDP2, SCAND1, ITGB1BP1, FABP5, DNAJB6, VDAC1, RPS5
